Gene list: BRD-K88378636_withaferin-a_MCF7_3_h_3.33_um
Species: Homo sapiens
Database: Harmonizome dataset LINCS L1000 CMAP Signatures of Differentially Expressed Genes for Small Molecules
Set type: small molecule perturbation
Association: gene-small molecule associations by differential expression of gene following small molecule perturbation
Measurement: gene expression by L1000 assay

Increased expression (93):
- H2BC8 (H2B clustered histone 8)
- H1-10 (H1.10 linker histone)
- CRELD2 (CRELD disulfide isomerase 2)
- IFI27 (interferon alpha inducible protein 27)
- DACH1 (dachshund family transcription factor 1)
- SORBS1 (sorbin and SH3 domain containing 1)
- HSPA1A (heat shock protein family A (Hsp70) member 1A)
- CCN1 (cellular communication network factor 1)
- CEACAM6 (CEA cell adhesion molecule 6)
- ME1 (malic enzyme 1)
- DUSP5 (dual specificity phosphatase 5)
- PPP1R15A (protein phosphatase 1 regulatory subunit 15A)
- CDKN1C (cyclin dependent kinase inhibitor 1C)
- GPX2 (glutathione peroxidase 2)
- IER2 (immediate early response 2)
- UBE2L6 (ubiquitin conjugating enzyme E2 L6)
- GADD45B (growth arrest and DNA damage inducible beta)
- PLBD1 (phospholipase B domain containing 1)
- GABBR1 (gamma-aminobutyric acid type B receptor subunit 1)
- FYN (FYN proto-oncogene, Src family tyrosine kinase)
- RPS4Y1 (ribosomal protein S4 Y-linked 1)
- PENK (proenkephalin)
- IGF2BP3 (insulin like growth factor 2 mRNA binding protein 3)
- EGR1 (early growth response 1)
- ORC1 (origin recognition complex subunit 1)
- ETV1 (ETS variant transcription factor 1)
- DDIT4 (DNA damage inducible transcript 4)
- CHEK2 (checkpoint kinase 2)
- PNMA2 (PNMA family member 2)
- SNAP25 (synaptosome associated protein 25)
- DDIT3 (DNA damage inducible transcript 3)
- ARC (activity regulated cytoskeleton associated protein)
- ALDH1A3 (aldehyde dehydrogenase 1 family member A3)
- NEFM (neurofilament medium chain)
- PHLDA2 (pleckstrin homology like domain family A member 2)
- AK4 (adenylate kinase 4)
- HBB (hemoglobin subunit beta)
- TGFA (transforming growth factor alpha)
- TSPAN8 (tetraspanin 8)
- SPINK1 (serine peptidase inhibitor Kazal type 1)
- WNT5B (Wnt family member 5B)
- TCN1 (transcobalamin 1)
- TYMP (thymidine phosphorylase)
- SFN (stratifin)
- CLEC2B (C-type lectin domain family 2 member B)
- FOSB (FosB proto-oncogene, AP-1 transcription factor subunit)
- SERPING1 (serpin family G member 1)
- LAMA3 (laminin subunit alpha 3)
- EGR3 (early growth response 3)
- ADM (adrenomedullin)
- JUNB (JunB proto-oncogene, AP-1 transcription factor subunit)
- DNAJB1 (DnaJ heat shock protein family (Hsp40) member B1)
- STMN2 (stathmin 2)
- 1060P11.3
- ZFP36 (ZFP36 zinc finger CCCH-type)
- COL6A2 (collagen type VI alpha 2 chain)
- C2 (complement C2)
- AUTS2 (activator of transcription and developmental regulator AUTS2)
- ACSL1 (acyl-CoA synthetase long chain family member 1)
- GARRE1 (granule associated Rac and RHOG effector 1)
- TMEM176B (transmembrane protein 176B)
- HSPA6 (heat shock protein family A (Hsp70) member 6)
- GATM (glycine amidinotransferase)
- EGR2 (early growth response 2)
- GSDMB (gasdermin B)
- MS4A6A (membrane spanning 4-domains A6A)
- CILP (cartilage intermediate layer protein)
- ADRB2 (adrenoceptor beta 2)
- USP6NL (USP6 N-terminal like)
- SOX9 (SRY-box transcription factor 9)
- FOSL1 (FOS like 1, AP-1 transcription factor subunit)
- SLC2A3 (solute carrier family 2 member 3)
- LPL (lipoprotein lipase)
- NR4A1 (nuclear receptor subfamily 4 group A member 1)
- NEFL (neurofilament light chain)
- BTG2 (BTG anti-proliferation factor 2)
- NRN1 (neuritin 1)
- NETO2 (neuropilin and tolloid like 2)
- TAC1 (tachykinin precursor 1)
- TMEM176A (transmembrane protein 176A)
- DUSP2 (dual specificity phosphatase 2)
- ATF3 (activating transcription factor 3)
- COL9A3 (collagen type IX alpha 3 chain)
- HLA-DPA1 (major histocompatibility complex, class II, DP alpha 1)
- HMOX1 (heme oxygenase 1)
- LDLR (low density lipoprotein receptor)
- CFD (complement factor D)
- JUN (Jun proto-oncogene, AP-1 transcription factor subunit)
- DUSP1 (dual specificity phosphatase 1)
- UCHL1 (ubiquitin C-terminal hydrolase L1)
- AKAP8L (A-kinase anchoring protein 8 like)
- GRIA2 (glutamate ionotropic receptor AMPA type subunit 2)
- ZFP36L1 (ZFP36 like 1 zinc finger CCCH-type)

Decreased expression (90):
- ABL1 (ABL proto-oncogene 1, non-receptor tyrosine kinase)
- ABLIM1 (actin binding LIM protein 1)
- ACKR3 (atypical chemokine receptor 3)
- ALB (albumin)
- ANK3 (ankyrin 3)
- BAMBI (BMP and activin membrane bound inhibitor)
- BHLHE41 (basic helix-loop-helix family member e41)
- C2CD2 (C2 calcium dependent domain containing 2)
- CADM1 (cell adhesion molecule 1)
- CAPN3 (calpain 3)
- CAV1 (caveolin 1)
- CCN2 (cellular communication network factor 2)
- CD24 (CD24 molecule)
- CD44 (CD44 molecule (IN blood group))
- CES1 (carboxylesterase 1)
- CMAHP (cytidine monophospho-N-acetylneuraminic acid hydroxylase, pseudogene)
- COL4A5 (collagen type IV alpha 5 chain)
- CTBP2 (C-terminal binding protein 2)
- CXCL12 (C-X-C motif chemokine ligand 12)
- CXCL8 (C-X-C motif chemokine ligand 8)
- CYP4B1 (cytochrome P450 family 4 subfamily B member 1)
- DSP (desmoplakin)
- ENTPD1 (ectonucleoside triphosphate diphosphohydrolase 1)
- F2R (coagulation factor II thrombin receptor)
- FAS (Fas cell surface death receptor)
- FCGBP (Fc gamma binding protein)
- FGFR2 (fibroblast growth factor receptor 2)
- FHL1 (four and a half LIM domains 1)
- FNBP1 (formin binding protein 1)
- FOS (Fos proto-oncogene, AP-1 transcription factor subunit)
- GATA3 (GATA binding protein 3)
- GDF15 (growth differentiation factor 15)
- GRAMD2B (GRAM domain containing 2B)
- HAT1 (histone acetyltransferase 1)
- IFI44 (interferon induced protein 44)
- IFIT1 (interferon induced protein with tetratricopeptide repeats 1)
- IGF1R (insulin like growth factor 1 receptor)
- ISG15 (ISG15 ubiquitin like modifier)
- ITGAV (integrin subunit alpha V)
- KRT81 (keratin 81)
- LGALS1 (galectin 1)
- LGR4 (leucine rich repeat containing G protein-coupled receptor 4)
- LITAF (lipopolysaccharide induced TNF factor)
- LRIG1 (leucine rich repeats and immunoglobulin like domains 1)
- LYZ (lysozyme)
- MAP7 (microtubule associated protein 7)
- MEF2C (myocyte enhancer factor 2C)
- MPZL2 (myelin protein zero like 2)
- MXRA7 (matrix remodeling associated 7)
- MYLK (myosin light chain kinase)
- NFIB (nuclear factor I B)
- NFKBIA (NFKB inhibitor alpha)
- NRIP1 (nuclear receptor interacting protein 1)
- OPN3 (opsin 3)
- OXA1L (OXA1L mitochondrial inner membrane insertase)
- PCP4 (Purkinje cell protein 4)
- PLCB4 (phospholipase C beta 4)
- PLPP2 (phospholipid phosphatase 2)
- PRKD3 (protein kinase D3)
- PTGER4 (prostaglandin E receptor 4)
- RASGRP1 (RAS guanyl releasing protein 1)
- RBP4 (retinol binding protein 4)
- RPL31 (ribosomal protein L31)
- S100A7 (S100 calcium binding protein A7)
- S100A9 (S100 calcium binding protein A9)
- SCGB2A2 (secretoglobin family 2A member 2)
- SERPINA1 (serpin family A member 1)
- SERPINE2 (serpin family E member 2)
- SFRP1 (secreted frizzled related protein 1)
- SGK1 (serum/glucocorticoid regulated kinase 1)
- SLC38A1 (solute carrier family 38 member 1)
- SLC39A8 (solute carrier family 39 member 8)
- SORL1 (sortilin related receptor 1)
- SOX4 (SRY-box transcription factor 4)
- SPOCK1 (SPARC (osteonectin), cwcv and kazal like domains proteoglycan 1)
- SYNJ2 (synaptojanin 2)
- TACSTD2 (tumor associated calcium signal transducer 2)
- TCIM (transcriptional and immune response regulator)
- TFRC (transferrin receptor)
- TGFBR2 (transforming growth factor beta receptor 2)
- TGFBR3 (transforming growth factor beta receptor 3)
- THBS1 (thrombospondin 1)
- TRD (T cell receptor delta locus)
- TRPS1 (transcriptional repressor GATA binding 1)
- VIM (vimentin)
- VLDLR (very low density lipoprotein receptor)
- VTCN1 (V-set domain containing T cell activation inhibitor 1)
- WFDC1 (WAP four-disulfide core domain 1)
- XIST (X inactive specific transcript)
- ZDHHC6 (zDHHC palmitoyltransferase 6)
